Organism: Homo sapiens
Source: CM4AI KOLF21J CRISPRi Gene Perturbation Atlas, Harmonizome

Up-regulated genes (264):
ABCA7, ABCC9, ACADSB, ACSM5, ACTRT3, ADGRB2, ADRA2A, AFDN, ALDH9A1, ALOXE3, ANGPTL4, ANGPTL6, ANK2, ANKAR, APOBEC3H, APOC2, APOE, APOL6, AQP1, AVPR1A, B4GALT3, BCL2L1, BEAN1, BEST3, BORCS8,
C11orf86, C1orf141, C1QTNF3, C4B, C7orf33, C8orf74, CA7, CARD9, CASQ2, CATSPERT, CBX4, CBX8, CCDC185, CCDC83, CCDC92, CDH10, CEBPG, CELA3B, CERS3, CFB, CHRD, CHRNA1, CIAPIN1, CLCNKA, CLRN1,
CNBD1, CNBP, COL11A2, COL12A1, CORT, COX15, CPLX1, CRYBB3, CSMD3, CST11, CX3CR1, CXCR4, DGKZ, DIPK2A, DIRAS1, DISP2, DPPA3, DPRX, ECM1, EDN2, EFHB, ELAVL3, ENPP3, EOMES, EP400,
EPCIP, EPHA5, EPX, ERICH6, ESAM, ESX1, EVPL, EXOC6, F2RL2, FAH, FAM3B, FGF9, FGL2, FNDC1, FTL, G0S2, GFAP, GIMAP4, GNA15, GNG13, GOLGA8O, GPAT2, GPR20, GPR83, GSTT2,
GUCY2D, GZMM, H2AC6, H3-5, H3C14, HAPSTR2, HBA2, HBM, HEATR9, HNF1B, HPGDS, HSPA1L, IDO2, IGFBP4, IL1A, IL40, IL6, IRAG2, IRX4, KBTBD13, KCND3, KCNIP3, KCNK15, KCNN4, KHDC3L,
KNG1, L3MBTL3, LDHC, LRRC73, LSM6, LYG2, LYL1, MAB21L3, METTL24, MGAT4D, MRGPRX2, MRGPRX3, MROH2B, MS4A12, MSRB2, MTTP, MYBPC1, MYH15, MYRIP, NACA, NAF1, NBEAL1, NDUFB10, NECTIN2, NELFA,
NHLH1, NIPAL4, NKPD1, NLRC3, NPFFR1, NWD1, NXPE1, OCM2, ODAD1, OPRM1, OR10A6, OR14A16, OR6J1, OR8A1, OVOL1, PCBP4, PCDHA6, PCDHB14, PCYOX1L, PDCD4, PHOX2A, PITHD1, PIWIL3, PKD2L1, PKP1,
PLA2G5, PLA2R1, PLEK2, PLEKHA4, PPIAL4G, PPP1R12A, PRELP, PROX1, PRSS21, PSCA, PTPRC, PTPRH, RAET1G, RAG2, REP15, RFC1, RGCC, RGPD4, RGPD6, RHOBTB3, RHOJ, RNF112, RPL10, RPS2, RXYLT1,
S100A14, SAA1, SAMD7, SCAND1, SCGB3A2, SCN3A, SEPTIN1, SERPINA5, SETDB1, SH3TC1, SHFL, SHMT1, SLC12A2, SLX1A, SMIM23, SNX22, SOCS2, SP5, SP7, SPNS3, SRPX2, ST8SIA4, STK17A, SUN3, SV2C,
SYCP3, SYT13, TAF7L, TAS1R2, TAS2R5, TBX10, TCP11L1, TENT5D, TEX11, TGIF1, TGM1, TGM6, THRSP, TIMM17B, TMC2, TMED9, TMEM167A, TMEM255A, TMEM273, TNFSF13, TNFSF15, TPT1, TRHR, TSPAN2, TTC36,
USF2, UTS2R, VCX, VSIG10L2, VSTM2L, WFDC1, WFDC5, WFDC8, ZC3H11D, ZNF25, ZNF593OS, ZNF667, ZNF843, ZPBP

Silenced gene: HES1
